DUSP2
Homo sapiens, Harmonizome dataset CM4AI KOLF21J CRISPRi Gene Perturbation Atlas

dual specificity phosphatase 2. The protein encoded by this gene is a member of the dual specificity protein phosphatase subfamily. These phosphatases inactivate their target kinases by dephosphorylating both the phosphoserine/threonine and phosphotyrosine residues. They negatively regulate members of the mitogen-activated protein (MAP) kinase superfamily (MAPK/ERK, SAPK/JNK, p38), which are associated with cellular proliferation and differentiation. Different members of the family of dual specificity phosphatases show distinct substrate specificities for various MAP kinases, different tissue distribution and subcellular localization, and different modes of inducibility of their expression by extracellular stimuli. This gene product inactivates ERK1 and ERK2, is predominantly expressed in hematopoietic tissues, and is localized in the nucleus. [provided by RefSeq, Jul 2008] (NCBI Entrez Gene Database, 1844)

Set type: gene perturbation
Association: gene-gene perturbation associations by differential expression of gene A following perturbation of gene B
Measurement: gene expression by RNA-seq

Increased expression (217):
MAP1LC3C, SLC46A2, IGFL3, NANOS3, PRELP, MGAM2, GLUD2, PCDHB6, PRODH2, SLC35G6, SLC25A40, ROBO4, GPR55, GGT6, IL12RB1, CD300LG, SLC22A10, UCK2, TPBGL, CD274, AGTR1, VTN, FAM180B, CCDC61, TMEM191B,
KRT78, IL2RB, CAPG, PTGS1, OR4D9, PNLDC1, BOLA2, PCDHGA12, FEM1B, HRG, TRUB2, LBX2, TMEM100, GJB5, KCNJ9, FETUB, ASB12, GLIS1, TTLL8, ANKK1, KIF2A, MUC22, CHTF8, LRTM3, ROPN1L,
AK6, CAPN3, MGAT4D, RHCG, SPRR2E, TAF9B, SMLR1, TBC1D3L, OR6F1, PLG, SQOR, SPATA31F3, CFAP97D2, SPDYE10, TEX13C, MINAR2, PLAAT2, CCDC198, PMIS2, MYOCOS, TTLL13, SLC2A2, COL3A1, FOXI2, CCDC122,
KCNT1, C1QL2, CFAP45, SLC9A3, TLR4, OR7C1, IRF8, IRF5, THOC3, PLD4, TMPRSS4, NEURL3, OR52E5, C15orf62, SDR16C5, TUBA4B, CCDC42, LRRN4CL, WDR93, COX8C, CCDC17, LRRC43, RPS6KB2, SLC6A13, AUP1,
NUPR1, COX7B2, SEC14L3, HELQ, TIPE2, TDRD10, TMEM65, ENOX1, WNT7A, ABCG1, ERICH4, EDN2, CERKL, GSTT2B, SPATA31E1, CYP1A1, HOPX, RAB40AL, PATE4, DDI1, OTP, EOMES, GJC2, SRD5A2, GOLGA8K,
GOLGA8R, RIIAD1, GPR150, ADAP1, SLC38A3, ART1, ZFP92, HLA-DQA1, CHIT1, DEFA6, PRSS33, GPR62, HIGD2B, NLRP14, CCDC154, DBX2, APOA5, IRX1, ZC3H11B, CD80, DCAF8L2, GRAPL, PAQR6, SPINT4, VTCN1,
TAS2R46, ZPLD1, PATE1, SDSL, NELL1, TMEM45B, PSMA8, TMIGD3, ISLR2, TBPL2, RORC, PHOSPHO1, STAB1, HSPB9, MBOAT4, ELANE, APOH, CELA2B, APOO, CD34, THBS3, CHCHD2, HECTD1, TIMM10, CAPN7,
ZBTB16, ALOX12B, GNB1L, DERA, BSCL2, FAM222B, COX11, KCNAB3, COL17A1, SAG, TEKT2, FRMD3, AGAP1, DLGAP2, TNFSF4, RBM4B, TUBB1, CXCL16, DVL1, YJU2, CEBPG, LYSMD1, INCENP, PCNX1, FLVCR2,
CORO2A, DDX39A, NIPBL, GRHL1, TP53I13, ELOF1, CNFN, MARK2, MAP4K4, WBP11, RBM46, KLHL21, AGPAT3, DPY30, TC2N, SPAST, CUL3

Decreased expression (96):
- ATP5MGL (ATP synthase membrane subunit g like)
- DCAF4L1 (DDB1 and CUL4 associated factor 4 like 1)
- ZDHHC8 (zDHHC palmitoyltransferase 8)
- SH2D7 (SH2 domain containing 7)
- MFAP5 (microfibril associated protein 5)
- THRSP (thyroid hormone responsive)
- SPINK13 (serine peptidase inhibitor Kazal type 13)
- PRDM12 (PR/SET domain 12)
- MYO16 (myosin XVI)
- NPIPB6 (nuclear pore complex interacting protein family member B6)
- REM2 (RRAD and GEM like GTPase 2)
- NPY (neuropeptide Y)
- SCIN (scinderin)
- EBI3 (Epstein-Barr virus induced 3)
- ASTE1 (asteroid structure-specific endonuclease 1)
- TFCP2L1 (transcription factor CP2 like 1)
- SLC16A11 (solute carrier family 16 member 11)
- EGFL7 (EGF like domain multiple 7)
- RCL1 (RNA terminal phosphate cyclase like 1)
- MARCHF2 (membrane associated ring-CH-type finger 2)
- HASPIN (histone H3 associated protein kinase)
- ALDOB (aldolase, fructose-bisphosphate B)
- PIP5K1B (phosphatidylinositol-4-phosphate 5-kinase type 1 beta)
- BDKRB1 (bradykinin receptor B1)
- SAMD15 (sterile alpha motif domain containing 15)
- OVOL2 (ovo like zinc finger 2)
- TIFA (TRAF interacting protein with forkhead associated domain)
- HSPB6 (heat shock protein family B (small) member 6)
- PTP4A1 (protein tyrosine phosphatase 4A1)
- MEOX2 (mesenchyme homeobox 2)
- MICAL2 (microtubule associated monooxygenase, calponin and LIM domain containing 2)
- GPR3 (G protein-coupled receptor 3)
- PLEKHG7 (pleckstrin homology and RhoGEF domain containing G7)
- CHRND (cholinergic receptor nicotinic delta subunit)
- AHSG (alpha 2-HS glycoprotein)
- LRRC38 (leucine rich repeat containing 38)
- STAB2 (stabilin 2)
- PIANP (PILR alpha associated neural protein)
- FNDC8 (fibronectin type III domain containing 8)
- TSNAXIP1 (translin associated factor X interacting protein 1)
- TEX19 (testis expressed 19)
- RASGRP4 (RAS guanyl releasing protein 4)
- APBB3 (amyloid beta precursor protein binding family B member 3)
- KCNF1 (potassium voltage-gated channel modifier subfamily F member 1)
- KLF4 (KLF transcription factor 4)
- MOB3C (MOB kinase activator 3C)
- TMEM61 (transmembrane protein 61)
- PDE11A (phosphodiesterase 11A)
- NAT2 (N-acetyltransferase 2)
- IGIP (IgA inducing protein)
- SLC17A1 (solute carrier family 17 member 1)
- AKR7A3 (aldo-keto reductase family 7 member A3)
- CTSF (cathepsin F)
- FITM1 (fat storage inducing transmembrane protein 1)
- ACTR3C (actin related protein 3C)
- AGO2 (argonaute RISC catalytic component 2)
- RAD54L (RAD54 like)
- PIGBOS1 (PIGB opposite strand 1)
- ZNF300 (zinc finger protein 300)
- MYBPC1 (myosin binding protein C1)
- MAP1LC3B2 (microtubule associated protein 1 light chain 3 beta 2)
- MRPL23 (mitochondrial ribosomal protein L23)
- ICAM4 (intercellular adhesion molecule 4 (Landsteiner-Wiener blood group))
- BAD (BCL2 associated agonist of cell death)
- RILPL1 (Rab interacting lysosomal protein like 1)
- DGAT2 (diacylglycerol O-acyltransferase 2)
- CDC45 (cell division cycle 45)
- ACVR1B (activin A receptor type 1B)
- UBL7 (ubiquitin like 7)
- ZSWIM3 (zinc finger SWIM-type containing 3)
- P4HB (prolyl 4-hydroxylase subunit beta)
- TYW3 (tRNA-yW synthesizing protein 3 homolog)
- CD163L1 (CD163 molecule like 1)
- FUT8 (fucosyltransferase 8)
- GTPBP1 (GTP binding protein 1)
- DDX59 (DEAD-box helicase 59)
- HIF3A (hypoxia inducible factor 3 subunit alpha)
- PANK4 (pantothenate kinase 4 (inactive))
- VILL (villin like)
- SLC10A3 (solute carrier family 10 member 3)
- C1S (complement C1s)
- CRLS1 (cardiolipin synthase 1)
- MAGEH1 (MAGE family member H1)
- UGP2 (UDP-glucose pyrophosphorylase 2)
- GFER (growth factor, augmenter of liver regeneration)
- LAG3 (lymphocyte activating 3)
- TSPAN16 (tetraspanin 16)
- AQP3 (aquaporin 3 (Gill blood group))
- RIPK4 (receptor interacting serine/threonine kinase 4)
- P3H4 (prolyl 3-hydroxylase family member 4 (inactive))
- CREB3 (cAMP responsive element binding protein 3)
- SLC9B1 (solute carrier family 9 member B1)
- MDC1 (mediator of DNA damage checkpoint 1)
- TRIM65 (tripartite motif containing 65)
- TENT4B (terminal nucleotidyltransferase 4B)
- ARVCF (ARVCF delta catenin family member)
